STAT3 SIRNA MDAMB157 HUMAN GSE85579 RNASEQ UP
Homo sapiens, ChEA3 benchmark signatures

Content: genes that go up after a single transcription factor is knocked out, knocked down or overexpressed (GEO study)

Genes (336):
LRRK1, FLNA, BCAR1, RPS6, HSPA1B, EEF1G, FBXO2, DIAPH1, EEF1A1, COL12A1, HARS1, MGAT4B, HDGF, SH3BGRL3, TUBB2B, GFPT2, CCT7, KIF1C, CAPN2, PHLDA1, AJUBA, CAB39, FJX1, DUS1L, PTTG1IP,
SYNPO, ENO1, DKK1, EIF5, MTCH1, PLEKHM2, PALM2AKAP2, GIPC1, AMPD2, NPM1, TTYH3, CSNK1D, CSDE1, IRAK1, SQSTM1, PLIN3, RHOB, NHSL3, PPIF, DNAJA1, AP2B1, HMOX2, FLNB, PPP6R1, COTL1,
PNPLA6, GNA11, WDR1, KLF6, FXYD5, NIBAN2, ACTN4, TSC22D4, CCT8, PRDX1, CLIP2, EIF3I, PITPNM3, EEF1A2, HOOK1, EEF2, MAPK8IP2, NCOR2, JUN, SBF1, DBN1, IER5, TNC, GSPT1, ATXN3,
CLUH, LSS, UAP1, RAI14, DYNC1H1, XPO6, HSPA1A, ANKRD13A, PIK3CD, CCT3, MFSD12, FSCN1, U2AF2, GPRC5C, AUP1, S100A6, LAMB3, TMSB4X, PTPN1, PSMD3, YWHAG, AHCY, KIAA0930, PICALM, EZR,
PRSS35, CS, MICALL1, ACTR3, RPS7, HGS, MAFG, LASP1, FOSL1, RHOA, DUSP4, RBM42, EIF5A, CAVIN1, IER3, EIF3E, PEA15, RAB11FIP5, PINK1, TTLL12, NQO1, CCNG1, PTPRF, CDC42EP1, XRCC6,
SERPINE2, NCLN, TPM1, ITPR3, SERPINE1, VGF, PPIA, VARS1, NACC1, GARS1, PABPC1, RPL8, EPHA2, CDC37, KRT8, ACTN1, STK10, BCL9L, HMGA1, EIF2S2, POLDIP2, TMBIM1, ANXA1, LIMK1, EPN1,
VIM, MALT1, MAP1B, ANXA5, SPARC, TNFRSF12A, PFN1, CAP1, MYOF, YBX1, CRIM1, MLLT11, RPL4, ARHGDIA, MSN, TLN1, RANGAP1, HSF1, PAK2, SMG5, ARPC2, TRIO, RTN4, MAFK, TUBA1A,
MAP7D1, ITGA5, TFE3, SDCBP, YWHAZ, GNB1, ABL2, SLC25A6, CTNNAL1, CCDC86, EXT1, DPP9, FLNC, PFKP, CALM2, MXRA7, SLC7A5, ADRM1, PPP1R18, YKT6, HSPA8, ANXA2, SLC5A3, ACTG1, OPTN,
NDST1, CAV2, RPL5, DDX21, GABRP, SACK1G, DOCK10, KIFC3, CAPNS1, RIN3, SPOCD1, SCRIB, F2RL1, TMEM43, EIF3B, NME2, TIMP2, RPL18A, DSTN, HPCAL1, CD276, MYH15, ARHGAP29, PSMB2, AP2M1,
ELK3, GAPDH, IGF2BP2, PKM, PLEC, MAGED4, MICAL2, LAMC2, UBC, TUBA1B, PFKFB3, SPHK1, RPS2, PUF60, MAST2, FOSL2, MPRIP, YARS1, UBE2H, TPM4, PCDHB16, RND3, TIMP3, HSPD1, ARL4C,
TAGLN2, CAPN1, ADGRG1, IARS1, SPTAN1, TUBB2A, KRT18, CCT2, HSPH1, CCN1, RACK1, CD44, S100A10, ZYX, RNASE12, RNF114, FURIN, EIF4A1, GDI2, TUBA1C, PLIN2, AKR1B1, SYNGR2, ISYNA1, PSMD8,
PRELID1, LRRC59, SLC52A2, MTSS2, BOP1, CFL1, RRAS2, ACTR2, HSP90AA1, VCP, RAD23A, EXOC7, ALDOA, CLIC1, SGK1, RIPK4, ITGB1, IL11, MID1, SRMS, CAV1, KIF3C, LRFN4, FTL, CAPZB,
FBRSL1, PYGB, EPHX1, CCT4, RPTOR, PSMD2, GATAD2A, BCAR3, TARS1, HSPA9, SCRN1, NUCLEOLIN, NCKAP1, ELFN2, IPO13, CCT5, SERBP1, PGD, TPM3, AHNAK2, CEP170B, HHLA1, PLS3, GNA12, GNB2,
YWHAQ, ITGA3, ACTB, MAP2K2, INF2, GLS2, IQGAP1, SLC3A2, LMNA, COL5A3, KPNB1
